CPC012 VCAP 24H-mwp00339-10.0
Homo sapiens, Enrichr library LINCS L1000 Chem Pert

Set type: genes differentially expressed after treatment with a drug or compound
Resource: https://clue.io/

Up-regulated or higher (7):
ADK, ASB4, CTBP2, EPM2A, GRIK1, IL21R, SNHG20

Down-regulated or lower (15):
ATP2B2, CARTPT, CD7, CDC42, CDC6, CEP290, HSPA13, HYOU1, LAX1, OXA1L, PGRMC1, SEC61A2, SNTB2, ZNF821, ZNF83
